LJP006 HEPG2 24H-GSK-1059615-10
Homo sapiens, Enrichr library LINCS L1000 Chem Pert

Set type: genes differentially expressed after treatment with a drug or compound
Resource: https://clue.io/

Up-regulated or higher (44):
PYGL, FAXDC2, OBSL1, ERBB2, H1-0, COBL, TF, TLE2, LTBP3, BDH1, PDZK1IP1, ERBB3, TBC1D16, ASS1, TNS3, PNISR, BAZ2B, DST, ST6GAL1, FOXO4, LGALS8, PKD1P1, FOXN3, CTDSP2, IRS2,
COL9A3, HDAC6, SLC11A2, CBS, GPATCH8, CP, PROM1, NPIPA1, TCF4, GOLGA8A, CXCL5, C1RL, PIK3R1, TARBP1, PCK1, EML3, PEX11A, CLMN, OPN3

Down-regulated or lower (66):
ACTA2 ADAM9 ADI1 ADIRF ADM ALDOA AMIGO2 AQP3 ASF1A C1orf116 CASP7 CCT2 COL1A2 COL3A1 COL6A3 CSTA CXCL13 CYP4B1 DDIT4 DHRS2 EEF1E1 EIF1AY FOSL1 FXYD3 GLIPR1
IGFBP5 IGHD IGL IL13RA2 JAG1 JCHAIN JPT1 KRT17 KRT6B LAMA3 LY96 MAGEA3 MLLT11 NME1 PAK1IP1 PHLDA1 PHLDA2 PNP PSMA6 PTHLH RAD23B RAD51C RHOH S100A2 S100A7
SELENOP SELL SERPINE1 SFN SGCB SNRPG SRGN STK17A TACSTD2 TAGLN TM4SF1 TPM4 TSPAN4 TUBB2A TXNDC9 UCHL3
